Organism: Homo sapiens
Source: Enrichr library LINCS L1000 Chem Pert
Set type: genes differentially expressed after treatment with a drug or compound
Resource: https://clue.io/

Up-regulated or higher (22):
- ADRB3 (adrenoceptor beta 3)
- ALDOB (aldolase, fructose-bisphosphate B)
- C5 (complement C5)
- CRELD2 (CRELD disulfide isomerase 2)
- DICER1 (dicer 1, ribonuclease III)
- GATA3 (GATA binding protein 3)
- HSP90B1 (heat shock protein 90 beta family member 1)
- HSPH1 (heat shock protein family H (Hsp110) member 1)
- IGHM (immunoglobulin heavy constant mu)
- ITGB5 (integrin subunit beta 5)
- MELK (maternal embryonic leucine zipper kinase)
- NR0B1 (nuclear receptor subfamily 0 group B member 1)
- NR0B2 (nuclear receptor subfamily 0 group B member 2)
- POLR1HASP (POLR1H antisense, pseudogene)
- PTK2B (protein tyrosine kinase 2 beta)
- SMC1A (structural maintenance of chromosomes 1A)
- TCERG1 (transcription elongation regulator 1)
- ZNF839 (zinc finger protein 839)
- ZNF84 (zinc finger protein 84)
- ZNRF4 (zinc and ring finger 4)
- ZP2 (zona pellucida glycoprotein 2)
- ZPBP (zona pellucida binding protein)

Down-regulated or lower (12):
FERMT2 NUBP2 ATP6V0C EGFR BLNK RBM6 BLOC1S1 HESX1 BAIAP3 H4C4 CALU ASB1

Gene set: CPC006 A375 6H-elesclomol-10.0
